Gene list: CPC005 A375 6H-i-ome-ag 538-10.0
Species: Homo sapiens
Database: Enrichr library LINCS L1000 Chem Pert
Set type: genes differentially expressed after treatment with a drug or compound
Resource: https://clue.io/

Up-regulated or higher (64):
- ALDH9A1 (aldehyde dehydrogenase 9 family member A1)
- ALG12 (ALG12 alpha-1,6-mannosyltransferase)
- ANK2 (ankyrin 2)
- API5 (apoptosis inhibitor 5)
- APMAP (adipocyte plasma membrane associated protein)
- APOC4 (apolipoprotein C4)
- APOOL (apolipoprotein O like)
- ARHGAP33 (Rho GTPase activating protein 33)
- ARMC1 (armadillo repeat containing 1)
- ASGR2 (asialoglycoprotein receptor 2)
- BZW1 (basic leucine zipper and W2 domains 1)
- CCND2 (cyclin D2)
- CDC14B (cell division cycle 14B)
- CDKN1B (cyclin dependent kinase inhibitor 1B)
- CDYL (chromodomain Y like)
- CERS4 (ceramide synthase 4)
- CHAC1 (ChaC glutathione specific gamma-glutamylcyclotransferase 1)
- CHCHD7 (coiled-coil-helix-coiled-coil-helix domain containing 7)
- CHD8 (chromodomain helicase DNA binding protein 8)
- CPNE6 (copine 6)
- CYP2E1 (cytochrome P450 family 2 subfamily E member 1)
- DDX19A (DEAD-box helicase 19A)
- DECR2 (2,4-dienoyl-CoA reductase 2)
- EN1 (engrailed homeobox 1)
- ENPP1 (ectonucleotide pyrophosphatase/phosphodiesterase 1)
- FRMPD1 (FERM and PDZ domain containing 1)
- HADHA (hydroxyacyl-CoA dehydrogenase trifunctional multienzyme complex subunit alpha)
- HLA-DRA (major histocompatibility complex, class II, DR alpha)
- HNRNPA3 (heterogeneous nuclear ribonucleoprotein A3)
- ICMT (isoprenylcysteine carboxyl methyltransferase)
- IKBKB (inhibitor of nuclear factor kappa B kinase subunit beta)
- IL27RA (interleukin 27 receptor subunit alpha)
- INHBA (inhibin subunit beta A)
- ITGA2B (integrin subunit alpha 2b)
- ITIH4 (inter-alpha-trypsin inhibitor heavy chain 4)
- JMJD7 (jumonji domain containing 7)
- JUN (Jun proto-oncogene, AP-1 transcription factor subunit)
- KAT7 (lysine acetyltransferase 7)
- KCNF1 (potassium voltage-gated channel modifier subfamily F member 1)
- KHDRBS3 (KH RNA binding domain containing, signal transduction associated 3)
- KLHL22 (kelch like family member 22)
- LDAH (lipid droplet associated hydrolase)
- LMX1B (LIM homeobox transcription factor 1 beta)
- MARF1 (meiosis regulator and mRNA stability factor 1)
- MEAK7 (MTOR associated protein MEAK7)
- MLEC (malectin)
- NR2E3 (nuclear receptor subfamily 2 group E member 3)
- NRG1 (neuregulin 1)
- OR10J1 (olfactory receptor family 10 subfamily J member 1)
- PDE4A (phosphodiesterase 4A)
- PGAM1 (phosphoglycerate mutase 1)
- PRY (PTPN13 like Y-linked)
- PTPN22 (protein tyrosine phosphatase non-receptor type 22)
- RPS6KB1 (ribosomal protein S6 kinase B1)
- TAFAZZIN (tafazzin, phospholipid-lysophospholipid transacylase)
- TALDO1 (transaldolase 1)
- TANC2 (tetratricopeptide repeat, ankyrin repeat and coiled-coil containing 2)
- TDRD3 (tudor domain containing 3)
- TM9SF1 (transmembrane 9 superfamily member 1)
- TMEM230 (transmembrane protein 230)
- WASHC3 (WASH complex subunit 3)
- YWHAE (tyrosine 3-monooxygenase/tryptophan 5-monooxygenase activation protein epsilon)
- ZNF335 (zinc finger protein 335)
- ZWINT (ZW10 interacting kinetochore protein)

Down-regulated or lower (55):
ABCA5, ABCA6, ACKR4, ACOX1, ADA, ADCY2, ADGRE5, ADRB3, AHSG, ANKRA2, ARHGAP25, ARTN, ASCL3, ATG9A, ATP2B3, ATXN1, ATXN2L, BBX, BCR, BDH2, BIRC3, BRD4, C6orf62, CALCRL, CD164,
CD84, CIB2, CLDN18, CNOT6, CPS1, CPSF7, CREB3L1, CREBZF, CYP3A43, DEXI, DPT, EAF2, EIF2B3, ERG, FASTKD5, FKBP1A, FN1, GYG2, HEG1, HNRNPH2, HSD17B12, HSP90AA1, ICOS, MVB12B, NALF2,
NRP1, PTMA, SOX11, TES, TIMM9
